Set: BRD-A04975445
Species: Homo sapiens
Database: Harmonizome dataset LINCS L1000 CMAP Chemical Perturbation Consensus Signatures
Set type: small molecule perturbation
Association: gene-small molecule associations by differential expression of gene following small molecule perturbation
Measurement: gene expression by L1000 assay

Increased expression (262):
LGALS8 RELB SLC11A2 DNM1 FBRS PIK3C2B ANKRD49 MINDY1 NFKB1 NFKB2 EML3 BIRC3 PAX8 TCIRG1 BECN1 IGHMBP2 BCL3 CFB PECR NFKBIA CSF1 TRAF1 NR1H3 COL4A5 PRUNE1
MUC1 STRA6 TNFAIP2 IL32 ZNF467 LDB1 SLC19A3 SBNO2 ANXA9 SCRN1 OXSR1 TSKU CLSTN3 MLH1 TNS2 SQSTM1 LGI2 BMP1 FASLG TNFAIP3 MMP26 HDC ALS2CL RGS2 IL21R
MXRA5 QPRT AVIL GABRE COL1A1 FMO4 AKAP8 CTF1 ZNF331 RORC MRC2 CXCL2 DENND1C FMNL1 TNFSF10 RPLP0 ITK ERBB3 NINJ1 FUZ HTR1E CTSK ACP5 ICAM1 SYT2
MC1R APLNR CD48 P4HTM ODAD2 NPR2 CD1A TMC5 BICDL1 SLC12A7 MLPH BCL6 TMEM176A CLEC2B SERPINH1 CCR8 RPL39 PCDHGB5 CCDC106 F7 HAAO STARD13 HIVEP3 HOXB2 TRIM17
CD40LG PDE1B CD6 C3 MEOX2 FN1 IL9R MTARC2 UGT2B28 SLC1A6 CD8B CX3CL1 APOD KLRK1 DCLK1 OR7A5 COL7A1 SLC39A1 MCUB GPHN COLEC12 YIPF2 ARID5A NR3C1 CCNL2
IQSEC3 MMP9 APOE GRPR MMP19 MUC5B ZNF862 TNFRSF9 SYNGR3 MYRF CRYBB1 TRIM48 UBXN4 DAPK2 JAK3 PLPP2 SLPI CD207 PIEZO2 TBC1D17 RPL6 ARHGEF17 BAAT LTB GPR137
THRB MPDZ HSD17B14 POM121L2 CCL20 PLAAT4 DHFR PRAF2 TIMM22 KCNMB3 KDM2A APBB3 ZC3H12A MUC16 TSPAN15 CFL1 SLC39A8 WIPF2 HSPG2 SHFL RPLP1 CD3G ZNF274 ST20 LCN2
CREB3L1 SSX7 BATF CCDC28B LIF MLLT11 ITGB4 RPS27 COL6A3 LINC00667 BEX3 NUCKS1 HHLA1 CCR4 TSHB MEOX1 GJA4 DNAJA4 AAAS RPS11 KAT7 SELENBP1 ELF3 NACA CYP1A1
HMX1 PLA2G6 GIMAP5 CNMD ZNF507 NFKBIE ANXA7 SOCS3 CYLD LTA SIGLEC5 NUDT7 LRRC31 RAB13 RGS1 PPCS LIN7A CTAGE9 ACP6 SLA GPRIN2 CNPY4 PSMA1 CDH11 ME3
TNFSF14 CCKAR HSF4 PGLYRP4 THNSL2 PIK3IP1 ARL6IP5 MAP2K5 HFE LPAR4 GRB7 PDE4D TRAF2 CD8A PON3 DIO3 ARFIP2 SIT1 SOCS1 HOXC11 TRAF4 CYP27A1 TRIM66 LIMS3 AIP
ARMCX6 NAB1 SIRT2 PTMA CILP FAIM2 NEAT1 ADRB3 OTUB1 COL6A1 HS1BP3 CPA3

Decreased expression (191):
TWNK, EIF4ENIF1, NFE2, CDC42EP3, PREP, DCUN1D2, KIAA0408, RAB3B, METTL2B, DZIP1, JADE3, PTTG1IP, NT5C2, VPREB3, TIGAR, PAK2, AFG2B, DUSP26, NCAPD3, PTGER2, MMP1, ZBTB16, PPP1R17, SLC26A3, RHOB,
ALDH4A1, URB2, MPST, PTGER4, COL4A3, CHRNA5, ZDHHC13, CNN1, PIKFYVE, AREG, SPOCK1, ANKS1A, HDAC3, CEP83, DPYSL2, SLC38A12, FNBP1L, TFF1, TMSB15A, MMP3, MAP4K3, RTCB, PNMA2, ISG20L2, OSBPL2,
CNKSR1, PLA2G10, HTR2A, TRPM1, KCNH6, MUC2, PGAP1, SYK, CHSY1, ARMH3, IMMT, SRI, ZC3H13, DNTT, IFT81, ELOVL2, SHH, ATOSB, MATCAP2, MMP12, MXRA7, MTAP, APC, SETX, ACSL6,
LYL1, ARHGEF18, TOP2B, HDAC4, HS3ST3B1, GAN, DCX, GFOD2, AP3B2, XK, TMPRSS2, UBE2G2, KPNA4, SHISAL1, SEMA6A, CA4, ZNF79, RRP12, GPATCH1, MAD2L1BP, ZKSCAN5, AGBL5, DIS3, ROPN1B, PAPOLG,
PPM1D, ZG16, XYLT1, TCP10L, VCL, IFT56, NEK4, NEUROD1, KLF2, IL17A, SRBD1, PPAT, FHL1, BORA, PPP2R3A, BCL7A, QSER1, GRTP1, ADM, WAPL, RNF138, IER2, PPP1R12A, DPYSL4, LARS2,
SRRD, CD38, SLC14A1, KIF2A, SNRPN, BRD3, TYW1, PIWIL2, TSPYL1, PRKX, FAM184A, TAGLN, RAP1GAP2, EIF2B2, CCL24, CD2BP2, MAP2, TLR8, TMEM158, LIN28A, PAK6, RNF111, L1TD1, LRRC8E, RASGRP2,
CBFA2T3, AMD1, CDC25A, EIF2B4, BCL7B, TCF21, ROBO3, ADGB, MYB, ALMS1, L2HGDH, FZD3, MYH13, GAS1, SHOC2, SRPK2, LMOD1, DNM1L, FBXW11, LEFTY1, LRRC37A3, RUNX1, TAF1A, RECK, TAS2R10,
MS4A12, ZKSCAN1, RAP1B, STARD7, LARP4B, DLGAP5, ENAH, LPP, CSRP2, BFAR, TMEM11, SIRPB1, POP1, ANTXR1, TRIM15, HIRA
